FZD4 knockdown 96h HCC515
Homo sapiens, Enrichr library L1000 Kinase and GPCR Perturbations

Set type: genes differentially expressed after knockdown, knockout, mutation or overexpression of the named gene
Resource: https://clue.io/

Up-regulated or higher (300):
ACO1, ACOXL, ADAM18, ADAM3A, ADD2, ADGRV1, AGBL3, AGO1, ANAPC2, ANGEL2, ANKMY1, ANKRD34C, AP4E1, ARHGAP28, ASB4, ASCL2, ASIC3, ASMT, ATP2B3, ATP8A2, ATXN3L, B3GALT1, BICRA, BLK, BMP3,
BMP8B, BRF2, BRIP1, BTC, BTN2A3P, C14orf93, CACNA1G, CAPN10, CATR1, CC2D1A, CCAR2, CCR3, CDH12, CDT1, CDY1, CEP83, CFAP43, CFAP46, CFAP68, CFAP74, CHCHD3, CHML, CHRNB3, CLCA3P, CLCC1,
CNTNAP2, COL8A1, COPG1, CTAGE1, CYP2U1, DCLRE1C, DCTN1, DCTPP1, DKFZP434C153, DMP1, DNAAF5, DNAJA3, DNAJC16, DNPEP, DPY19L4, ECE2, EHD3, ELAC1, ELOA2, ENTPD3, ENTPD7, ERN1, ESRRB, EXOC2, EXOSC1,
FAM13C, FAM168A, FAM174B, FASTKD3, FBXO21, FBXO4, FLJ13224, FNDC11, FOXD3, FSCN3, FXN, GABRA5, GCM2, GCNT4, GDPD5, GFM1, GGA1, GID4, GLRA3, GML, GNAT2, GNRH1, GP5, GPR75, GRM5,
GTF3C5, GTPBP10, GYPE, H3C6, HABP4, HCG4B, HDGFL3, HES2, HRH4, HTR1E, IGH, IKBKE, IL19, IL9, INTS13, INVS, ITGB1, KANK3, KCNB2, KIAA0408, LAMC3, LEPR, LGSN, LILRP2, LINC00837,
LLPH, LOC100093698, LOC100131825, LOC100507619, LOC51145, LPCAT4, LPP, LSR, LZTR1, MAGEB3, MAGEB4, MAGIX, MAPKAPK5-AS1, MBOAT7, MC3R, MCF2L, MCHR1, MCPH1, MED20, MEOX2, MGC2752, MINDY2, MIP, MIS18BP1, MKS1,
MMP27, MROH9, MRPL57, MSH4, MTMR7, MTNR1A, MTRF1L, NAT9, NDUFA5, NDUFAF5, NEUROG1, NLE1, NOL3, NOL9, NPBWR2, NRDE2, NSUN7, NTN1, NUP160, OAZ3, OCLM, OPRM1, OR12D3, OR2B2, OR2F1,
OR2W1, OR7E87P, OTOF, P2RX7, PABPC4, PARPBP, PAX3, PCBP1, PCDH11X, PCDHA2, PCDHA6, PCNX1, PDE1C, PDE6C, PGAP3, PHIP, PIAS3, PLCL2, PLSCR2, PLXNA1, PMCHL1, POLR1F, PPP2R1A, PRDM9, PSD4,
PTH, PTTG2, PURG, PVT1, QTGAL, RAB1A, RAB3GAP2, RAB9BP1, RAD21L1, RAD23A, RARS2, RECK, RHAG, RIN3, RLN1, RNF32, ROS1, RPS14, RUBCN, RUNX1, SARDH, SEC24B, SENP6, SFSWAP, SGCB,
SIRT3, SKIC3, SKIL, SLC17A4, SLC25A16, SLC25A21, SLC25A30, SLTM, SMG7-AS1, SMR3A, SOHLH2, SOX5, SPACA1, SPAG11A, SPATA31F2P, SPG7, SPICE1, SPIDR, SPOCK3, SPTSSA, ST13, STAMBPL1, SUV39H2, TACR3, TAS2R7,
TAS2R9, TCHH, TFB1M, TIGD6, TIMM8A, TMEM268, TMEM39A, TMLHE, TNFAIP6, TNIP3, TNMD, TNP2, TRPC5, TRPM1, TRPS1, TSN, TSPAN15, TTK, TTTY2, TXLNG, UPK1A, USH2A, USP14, USP34, USP49,
VAMP4, VHL, WDHD1, WT1-AS, YIPF2, ZC2HC1A, ZCCHC4, ZNF157, ZNF214, ZNF215, ZNF234, ZNF355P, ZNF446, ZNF480, ZNF623, ZNF667, ZNF695, ZNF702P, ZNF780B, ZNF80, ZNF81, ZNF816, ZNRD2, ZPR1P1, ZSCAN5A

Down-regulated or lower (300):
DCUN1D4, PJA1, CAND1, ERI2, EEF1A1, COL13A1, RNF185, AMOT, SRGAP3, MNMIP1, AMELY, PRC1, CLCN1, POLR2C, KLHL22, BAIAP2, PPM1D, GTF2H1, ALK, CLDN4, MARCO, FRS3, AMBRA1, TMEM87A, HDAC3,
ERBB3, RPL27, DPH2, FGF23, PLAAT3, MSL3, IRGC, CDC23, MKRN7P, SLC6A2, RAB5A, LIMK1, ZFHX2, CLIC1, GOLGA8A, AFDN, HNF4A, GDF5, HPRT1, OGG1, RNF34, CDC25A, CRY2, TEAD3, WRNIP1,
YIF1B, RAB8B, ACKR2, ITGA2, HTR5A, PORCN, AEN, NECTIN1, RPL9, EML3, PAK1, LOC100506571, PML, NR1D2, NDUFC2, H2AP, PACRG, CYP2C9, NUCB2, PAGR1, SLC66A1, ARID4B, EXOG, PRIM1, ACE,
EGFR, ID2B, PAK4, SSX2IP, P2RY4, RIPK4, WDR59, CRYBA2, PIWIL2, INTS6, HSPA13, ZRSR2, TESK1, GNA11, MTSS2, RPS3A, ATP6V1E1, RC3H2, MAPK8IP1, TRIM46, H2BC15, SRC, LIN28A, OR5I1, CCZ1B,
FMO4, P2RX6, KCNQ4, TSPAN12, HIVEP3, ABCB9, GIMAP6, SDF4, CYP4F12, PRDM8, NPAS1, INTS14, MED16, GRK1, IP6K1, FEZ2, POFUT2, GLP1R, IHH, CA6, GLYR1, MACROH2A2, FKBP1A, TPSD1, CCDC40,
APH1B, KRT23, CEP170, ABCC1, HIC2, INPP1, GAST, IFRD2, KRT38, ARMC6, SLC20A2, RUNX2, RPL23AP53, YKT6, GDPD3, ZNF208, SH3YL1, CTR9, C13ORF41, PACC1, TJP1, RPGRIP1, SERPINE1, KCNC1, IER3,
ART1, ASIC4, ATF6B, KRT18, TOE1, ASTN1, IKBKG, PLIN2, ABRAXAS2, CCDC30, ZNF200, CYB561, ARRB1, TNFRSF10D, ARIH1, PFKFB1, TNR, TOR3A, QTMAN, WLS, ELF4, NFKBIL1, TCF15, CFAP298, BRF1,
MACROH2A1, DRC4, KCNAB3, UBOX5, N4BP1, WDR25, KCNE1, C11orf24, TUBA1A, PDCD1, OR12D2, KIFC1, TTLL7, RGL2, CLDN8, C2CD5, DIABLO, FBXW7, CYP3A4, ZCCHC14, ADAM20, BCL9, HPS5, TUBGCP5, MAPKBP1,
NDUFA13, SLC6A16, RARG, GORASP2, NOP16, GTF2H3, TIMM22, PEX16, GH1, FXYD5, CLDN18, NXT1, SZRD1, EPB41L5, PAICS, PNMA2, AGFG2, TBK1, NKX2-8, CSN3, DCHS2, SLC18A3, MGAT5, ULBP2, ARF5,
ZNF358, GDF2, CENPT, TYW1, NUP188, SOD3, EDC3, HARS2, EXT2, CRBN, MTO1, GTF2F2, SLC7A8, CCDC106, PNPLA6, MACO1, BDH2, RGS16, SH3PXD2A, TRGV5, CUL2, GRB10, POLA1, VGLL4, ZNF576,
MIS12, SRSF7, PLOD3, PANK2, TCP10L3, FAN1, MOSPD3, CAB39, PPP1CA, MCM3, CFAP410, GNAS, AMIGO2, CIAPIN1, ATP2C1, AP4M1, RNASE1, ZKSCAN4, PLEKHM2, TRAF6, SMAD6, CST8, DYNC2H1, SLC30A10, NETO2,
RECQL5, POLR3D, MED8, BMPR1A, ADARB1, ZC3H12A, DMBT1, PLCG1, TBC1D10B, SEC31B, RRAGA, MAEA, CAPN2, JMJD6, NAA35, NINJ1, NRAS, CROT, NPFFR1, MED27, RCE1, ZCCHC10, RPL41, C3orf36, TEDAR
